Repaglinide
Homo sapiens, Enrichr library LINCS L1000 Chem Pert Consensus Sigs

Set type: genes differentially expressed after treatment with a drug or compound
Resource: https://maayanlab.cloud/sigcom-lincs/#/Download

Up-regulated or higher (246):
CA2, SPOCK1, MPO, RNASE2, PF4, COG5, RAP1B, TOR1A, HDDC2, ID4, PADI2, FYB1, PLCB1, DEFB1, DLD, CTSZ, SSBP1, HBD, RCAN1, KDM3A, NRGN, GIMAP4, FGFR3, CD48, CD200,
TNFRSF11B, CETN2, CD59, DHRS3, UXS1, PCDH9, STC2, STT3A, HBB, SINHCAF, RPP38, CD69, PLBD1, RHOC, POLR2I, ID3, LMNB1, CCL18, LYZ, PTX3, DKK1, GPM6B, SMAGP, GSTO1, PI3,
SRGN, ACTN1, ODC1, SLC25A14, WTAP, TACSTD2, AQP4, PHYH, EMC3, PRKCA, EFEMP1, GLDC, ERGIC2, RAB25, MNDA, CDCA4, CRYL1, TFDP2, TXNDC9, STK38L, IL2RG, TRMT2B, LAMP3, NR2E1, PLIN3,
LMO4, PDLIM1, TEK, RGS4, GOLT1B, MAL, S100A7, CEP70, PFKL, TM4SF1, CXCL8, ATF3, FAM162A, CD2, NFIB, HAT1, PCOLCE2, MFAP3L, FHL1, ALCAM, FAR2, RHCG, RPP40, SATB2, COXFA4,
ALAS2, LTF, IGFBP5, HILPDA, SELENOT, S100A9, TACC1, TAL1, TFRC, COCH, CLDN8, MRPS35, RNASET2, SPINK5, FAM171A1, IDH2, TREM1, UBE2C, CHST2, VBP1, MYB, HMGCS2, SH3YL1, CEBPG, GFAP,
DAZAP2, CHMP6, EPHA4, EAPP, PTP4A1, CSRP2, ADAT1, STAP2, LYRM4, DNM1L, S100A10, HPGD, SLC4A1, EXOSC9, PFDN5, CYP1B1, SSBP2, CIAO3, CHPT1, PPP2R3C, NDRG1, CHI3L1, CYBB, DLST, GCA,
CLU, GMFG, RAD51C, F2R, GLIPR1, UBE2E1, RNASE3, CDH2, CCNA2, HLTF, GLUD2, COX7B, CSTA, DNTT, UQCRC2, RAD23B, SUMO3, ERAP2, TAGLN2, RAN, CD52, TNFAIP3, HNRNPL, S100A8, NMD3,
ADM, GTF2H5, RBBP4, GOLGA7, FOXG1, BCL2A1, HEBP2, TPM4, CCT2, APOC2, F2RL1, TSPAN31, MLF1, EMP1, POLE2, TESC, TYRP1, LGALS3, RNF14, SPRR1B, SLC30A9, NQO1, WSB2, LTBP1, METTL5,
SLC5A6, EMX2, CTSG, EIF2S3, R3HDM4, ANXA1, ATP5MG, RSL24D1, LCK, FABP7, PDCD10, CYCS, CSGALNACT1, PRKAG1, PRKCH, SLC37A4, CD9, MALL, IL7R, PUF60, MGAM, ARL4A, AK4, SPRR3, S100A12,
CDC42, NRCAM, B3GNT2, REEP5, POLR2G, LY6D, TMOD1, HIGD1A, NRN1, PSMA6, ABHD4, ATP5F1C, SET, TIAM1, S100P, SELL, APOBEC3B, KCNN4, CHI3L2, LSM3, FAM107A

Down-regulated or lower (242):
ADGRE5, SPG7, ASS1, CASP10, DNAJC12, RPIA, GOLGA8H, AZGP1, OSBPL10, ENPP1, ZBED2, SLC23A2, STK10, ISG15, HELZ, FLRT2, SPP1, POLR3G, ATP2A2, NLGN4X, PACSIN2, VAMP1, NR0B1, HMG20B, HOXB2,
PEG10, SNAI2, MEST, SDC1, PIP, MED13, FUT1, SLC39A6, SRGAP2, DLK1, WASL, RUNX3, EEF1A2, MEIS2, CAPN2, DCX, SLC24A3, IGF1, ADCY9, SLC17A6, ZDHHC11, STUB1, SGK1, RPS6KA5, AVIL,
BAZ2A, FRY, HOXB6, FILIP1L, SGCE, NXN, CHGB, RBFOX2, GNAI1, ABAT, JMJD6, TLN1, PFKM, RSF1, MFAP2, MAGED2, DNAJA3, RNF128, SV2C, TRIM22, TNNT1, SCGB2A2, RRAD, ARMCX1, SLC34A2,
WASHC4, THAP11, BCAM, REC8, ISLR, EXT1, SLC25A28, COL4A5, APBB2, SCUBE2, LPCAT1, CACNA2D2, CCDC86, COMP, SH3PXD2A, SMC1A, ACIN1, STAT6, SCNN1A, CP, PAEP, GAS6, ADGRG2, ACADVL, EPB41L3,
CALCA, SCGB1D2, SERPINF1, GSTA1, PRKAR1A, TMEM176B, EGFL6, SELENOP, CYP26B1, KCNK3, L1CAM, AEBP1, TRIO, TWIST1, NR4A2, TBX3, DKK2, SH3BGRL, FBLN2, DAPK1, TES, FARP1, PIEZO2, NOTCH1, GRP,
NCOR2, PEG3, MAST2, LYN, RGS16, RET, NAT1, NEFH, ARAP1, CILP, GAS1, IRS1, PDGFD, LGALS3BP, DCLK1, SOWAHC, FOXN3, SERPINA1, SMTN, IRF9, CREB3L2, DYNC1LI2, RBPMS, IFI27, OLFM1,
TNFRSF10B, ERBB3, AGTR1, EDNRA, INTS6, NPTN, KCNS3, ST6GALNAC5, NGFR, MRPS2, MED14, RNH1, CRABP2, TMT1A, CELSR1, PLXNC1, FHOD3, MIA, SNRNP70, C3, FBXL12, PLAAT3, ASPN, THBS2, EXOC7,
PAFAH1B1, RGS13, SLC39A14, PPFIA1, TNFSF10, TSPAN13, ITGA3, COL10A1, GOLPH3, RTN2, MX1, CALCB, ASXL2, INPP4B, NECTIN2, CDK5RAP3, NVL, MICAL1, BCHE, MTUS1, CAVIN3, APOD, PPT2, NIT1, TFPI2,
KLC1, OSR2, MBOAT7, TFAP2C, SNAP25, TNMD, MAP4K3, DEGS1, CFB, SDHA, SEZ6L2, SERPINA5, COL16A1, ISYNA1, IGFBP4, COL15A1, RARRES2, RABAC1, TENT4A, RUNX1T1, ACTA1, SUSD4, CTBP2, FBXO2, PLEKHM1,
PDGFRL, LTBP4, PELI1, SEMA3C, TRANK1, BTG2, CSAD, FAT4, MTRR, SLC38A10, NME3, TNS1, CHD9, PTPN13, IRS2, AMDHD2, ST6GAL1
